CPC019 MCF7 24H-BRD-A94377914-10.0
Homo sapiens, Enrichr library LINCS L1000 Chem Pert

Set type: genes differentially expressed after treatment with a drug or compound
Resource: https://clue.io/

Up-regulated or higher (199):
CCND2, CALCRL, KCNJ16, CASP1, ZC3H7B, ARID4B, DDX52, LEPR, EDEM2, FSHB, AKR1A1, ELP4, SYNGR3, PIN1P1, FAM182B, NFIB, MLLT11, SIGLEC8, CRYGB, HNRNPD, ATP6V0A2, PKP3, JAG2, DDX31, EN2,
ANXA9, ZNF586, AVP, EEF1D, ACAA2, TBC1D9, ZWILCH, CREM, DPT, CLASP2, CEP85, BASP1, DR1, GNAI3, PROM1, ANXA2P2, WASHC3, SRCAP, ZXDB, ULBP1, ANXA2P1, CLU, FLT4, ADAR, PLS1,
CALU, DCLK1, NSMAF, ADARB1, GSTM1, ARHGDIA, NR3C1, IL25, MAP2K2, GNB1, COPS7B, GK, COPS8, DST, C2orf72, DNAJC22, APBA1, CT62, TM4SF1, DPM2, ANK1, CACNA1F, DICER1, ARID5B, TCP11L1,
CAPRIN1, ADH5, CEBPD, CRYGA, PRDM1, MEIS3P1, HOXC5, GALR2, LLPH, ARID1A, LOX, BMAL1, PPP6R1, NUSAP1, DKK3, FRS2, KLK13, ADRA1A, CGREF1, FOXC2, BTG3, DHRS12, HSP90B1, AGFG2, CCNA2,
LHX1, ATP6V0A1, BCL7C, AKR7A2, NABP2, NPAS2, BAP1, COL1A1, CTAG2, CYP39A1, SPICE1, TM9SF2, CACNA1D, GHR, DNAJC15, DUSP22, FAM234B, CXCR6, CCDC59, APPBP2, CCDC144A, VCAM1, ALDH3A2, ANP32A, AKR1C3,
KIAA0753, AVEN, CFH, FOXO4, FBXL12, PCDH1, IL16, DYNC1LI2, RMC1, COPZ2, C11orf71, CD44, CCR9, APOE, ALDH7A1, EDA, GNAT1, ZXDC, SNX6, BIN3-IT1, ITGA2, HNRNPL, NOTCH1, ALAS1, VWA7,
RELB, XK, PPIL2, HIC2, NBR1, SLC2A6, PTPRC, CD40, ETV2, SYTL2, HOXB8, DCTD, IGF1R, MIA2, PRCP, NCR3, MT1G, PRC1, PTK2B, CCNA1, CLCN4, FBXO24, EDEM3, EIF3A, FAS,
PDE3B, GRK6, CRYGC, MTMR7, CRH, ARHGAP12, NRP2, SMC1A, HTR5A, CORO1A, ADCYAP1, ARHGAP22, RASA1, DTL, ARHGAP11A, ATP6V0E1, AKIRIN2-AS1, CDC20, LDB1, HMGXB4, ARHGAP19, ALPK3, ZWINT, ABCF3

Down-regulated or lower (217):
CABIN1, GDF2, COASY, HNRNPC, ACOT13, FERMT2, TAF6, DPYD, ADGRA2, GAS7, ADCY1, C8orf44, DENND5A, ZC2HC1C, GMIP, EED, GNPAT, CDH18, DUX1, SLF2, COL4A6, EIF4G1, GUCY1A2, FGFR2, CCHCR1,
AZGP1P1, FUBP1, HOXC4, DUSP4, CHI3L1, HGFAC, UBE2L6, AGER, H2BC5, SUPV3L1, UTP25, CSPG5, AASDHPPT, GAPDH, ALOX12, DCAF8, ACTN4, ARMC8, RFX5, GK, ELK4, COL5A1, DMXL2, RNMT, ARL1,
FPGT, DEGS1, TIMM17B, NPAS2, FLNB, ZPBP, TGFBR2, CADM4, WNT6, NRIP3, CCDC81, ANKRD12, ADGRE3, CDC42EP3, ARRB2, ACTR2, GTF2A1, YJU2, TFDP1, MYO1F, ADGRB1, GPRC5B, CNOT4, C2CD2, CA5B,
CHD9, LINC01565, IKBKE, SATB1, FGF18, HLA-DMA, ACTB, RNF128, CD84, ACTR5, RBPMS, CHD3, ARSB, ELF5, GPR25, ARHGEF40, BSPRY, GUCA2B, DMP1, DCAKD, ANXA3, COA1, ANKRD36BP2, CCL5, ANXA5,
DNAJC4, TCERG1, GPR161, AMH, CTRL, TUBB6, H2BC9, EIF2B1, ELMO1, CACNG2, ATP2A3, GNPDA1, XYLB, CXCL2, FCAR, GNAS, EPS8L3, DTX3, CROCC, USP14, ANXA2, STAT5B, DBN1, GABRA5, ALAD,
JMJD6, FOLH1, OPLAH, ASNS, ANKRD27, CDC40, LSR, GADD45GIP1, BUB1B, CD47, OXCT1, FRAT2, NUDT21, LAGE3, APAF1, EIF2AK1, PRDX6, ADAM5, DNAI2, ZNF10, ATP6V1D, JPT2, ANKLE2, DDOST, TRIB1,
CIAO3, IL1B, AP1M2, DIPK2B, CLCA1, H2AC8, EML3, CES3, SHB, MNAT1, PCM1, CYB5B, ASGR1, CEP104, MYL9, CLDN9, FAM216A, CDHR5, CCNC, H2AZ2, PSME2, AARSD1, CHAT, PLOD3, ASB1,
RPS6, BAHD1, ANKHD1, HR44, BCR, HFE, GSTA1, GIP, BTN3A1, PIP4K2B, CHRNA4, DDR1, CDKL5, BLCAP, EBAG9, POP4, MRM2, APPBP2, GPATCH3, GLOD4, BECN1, ARHGDIB, FKBP4, MRPL19, RPN1,
AMD1, CRYBB1, TMEM242, APC2, BCL6, HROB, GPM6A, KIFBP, TENT5A, DAXX, GFI1B, FBXO28, ARIH2, ASXL2, EIF4EBP1, EFCAB14, AVPI1
